24hr ethinylestradiol
Rattus norvegicus, Enrichr library TG GATES 2020

Set type: genes differentially expressed in rat or human cells and tissues after a compound
Resource: https://toxico.nibiohn.go.jp/english/

Genes (711):
Aass, Abat, Abcb9, Abcc2, Abcg5, Abcg8, Abhd1, Ablim3, Acaa2, Acacb, Acadsb, Acat2, Ackr4, Acly, Acsl1, Acsl5, Acss2, Adam8, Adamts7, Adarb1, Adgre5, Adgrf5, Adgrv1, Adh4, Adss1,
Afmid, Agmo, Agtpbp1, Ahsa1, Aifm2, Aimp2, Akr1b15, Akr1c14, Akr1c3l1, Akr1c8, Akr7a3, Aldh1b1, Alkbh1, Ankh, Anp32b, Anxa7, Apex1, Apln, Aplnr, Apoa5, Apoc4, Apol7a, Apol9a, Apon, Aqp9,
Arhgap11a, Arhgap18, Armc10, Arrdc2, Asap1, Asgr1, Asns, Aspm, Atad2, Atad3a, Atoh8, Atp2b2, Aurka, Aurkb, Avpi1, B4galnt1, Baiap2l1, Bambi, Bcl6, Bcs1l, Bdh1, Bhlhe40, Birc5, Bmf, Bmp4,
Bmper, Bola3, Bop1, Bpnt1, Btg2, Bub1, Bud23, Bysl, Bzw1, C10h5orf15, C1qbp, C1rl, C1S1, C2cd5, C4bpa, C4bpb, Ca2, Ca3, Cacybp, Caprin2, Card10, CBM2, Cc2d1b, Ccnd1, Ccne2,
Ccng1, Ccr3, Cct2, Cct3, Cct4, Cct5, Cct6a, Cct7, Cct8, Cd163, Cd37, Cdc20, Cdc25a, Cdc42ep3, Cdca2, Cdca3, Cdca7, Cdk14, Cdkn2c, Cdt1, Cebpb, Cenpk, Cenpn, Cenpq, Cenpt,
Cep44, Ces1d, Cetn2, Cfd, Cfl2, CGCT, Cgn, Cgref1, Chac1, Chaf1a, Chd1, Chdh, Cidec, Cinp, Cisd2, Cited2, Cited4, Cks2, Clcn5, Cldn10, Cldn25, Cmss1, Cnn3, Cnpl, Col18a1,
Crem, Csad, Csf1r, Csrp1, Csrp2, Ctps1, Ctr9, Ctsl, Cux2, Cxxc1, Cyb5r3, Cyfip2, Cyp17a1, Cyp26b1, Cyp2a1, Cyp2a2, Cyp2c22, Cyp2d2, Cyp2j3, Cyp2t1, Cyp2u1, Cyp4a1, Cyp4a8, Cyp4f4, Cyp4f6,
Cyp4v3, Cyp51, Cyp7a1, Cyp8b1, Cystm1, Dbi, Dcn, Dcxr, Ddc, Ddx21, Ddx39a, Ddx39b, Decr2, Depdc1, Dhcr7, Dhrs3, Dhrs7, Dhx58, Dlgap1, Dnaaf9, Dnajb9, Dnph1, Dock7, Dpt, Dpy19l3,
Dscc1, Dtl, Duoxa1, Dus1l, Dut, E2f5, Ebna1bp2, Echdc1, Echdc3, Edil3, Eef1b2, Eef1e1, Efna1, Ehhadh, Eif2a, Eif2s1, Eif4b, Elovl5, Emc6, Emc9, Enpp3, Epcam, Eprs1, Esco2, Espl1,
Ethe1, Etnk2, Etv3, Extl1, Fabp3, Fabp7, Fads1, Fads2, Fahd1, Fam110a, Fam216a, Fam3c, Fam89a, Fancd2, Fbxl5, Fbxo33, Fdft1, Fdps, Fdx2, Fev, Fga, Fgfr3, Fggy, Fgr, Fkbp4,
Fkbp8, Fn3k, Foxm1, Fpgs, Fundc2, Fzd1, Fzd4, Gamt, Gar1, Gart, Gas5, Gas6, Gbp7, Gdf15, Gemin4, Gins4, Gldc, Glrx2, Gls2, Gng12, Gnl3, Gnmt, Gpam, Gpatch4, Gpm6a,
Gprc5c, Gpt2, Grb7, Grtp1, Gsta3, Gstm7, Gstp3, Gucy1b2, Gulo, Hacl1, Hao2, Herc6, Hes1, Hes6, Hgd, Hmgcs1, Hmgn3, Hnrnpa1, Hnrnph1, Hook1, Hsd17b7, Hsp90ab1, Hsph1, Htatip2, Hyal3,
Hyi, Id2, Id3, Id4, Idi1, Ier2, Ier3, Ifgga2l1, Ifi27l2a, Ifi35, Ifnar2, Igf2bp3, Igfals, Igfbp1, Igtp, Il18bp, Ildr2, Impdh2, Inhba, Inhbc, Inhbe, Ipo11, Ipo4, Ipo5, Ipo7,
Irak1bp1, Irf7, Irf9, IRGM1, Irx1, Isg15, Isg20, Islr, Isyna1, Jam2, Jcad, Jun, Kctd11, Kiaa0040, Kif18b, Kif20b, Kif23, Kifc3, Klhl12, Kmo, Krt10, Ksr1, Kyat3, Lcmt1, Cdk1,
Ldhd, Ldlr, Lgals9, Lifr, Lims2, Lin7a, Lmcd1, Lmo7, LOC100910973, LOC102546992, LOC102549203, LOC102554026, LOC501038, Lrg1, Lrp1, Lrp3, Lsm2, Lss, Lurap1l, Ly6e, Macrod1, Map3k20, Map4k4, Mapk1, Mat1a,
Mat2a, Mbl1, Mboat1, MCHM2, Mcm4, Mcm7, Mcrip2, Mdm2, Melk, Mest, Mfsd2a, Mgat4b, Mgme1, Mgst3, Mis18a, Mki67, Mknk2, Mms22l, Mospd3, Mpeg1, Mphosph8, Mreg, Mrto4, Msmo1, Mt2,
Mtap, Mthfd1l, Mtmr7, Mx2, Mybbp1a, Mybl1, Myc, Mylip, Myo18a, Naa10, Naa15, Nap1l1, Nat8f4, Ncln, Ndc1, Ndufaf4, Nectin2, Nectin3, Nek6, Net1, Nfkbia, Nhlrc3, Ninj1, Nme1, Nmi,
Nnmt, Noc2l, Nol8, Nol9, Nolc1, Nop16, Nop2, Nop56, Nop58, Nr0b2, Nrcam, Nrdc, Nrep, Nsdhl, Nsun2, Ntrk1, Nucleolin, Nudcd2, Nudt4, Nudt6, Nuf2, Nup205, Nus1, Oaf, Oas1a,
Olr59, Optn, Orm1, Osbpl11, Osbpl8, Osbpl9, P2rx7, P2ry2, Pabpc1, Pabpc1l2a, Pabpc4, Pak1ip1, Palmd, Paqr7, Paqr9, Pawr, Pbk, Pcdh17, Pclaf, Pcna, Pctp, Pfkfb1, Pgpep1, Pgrmc2, Phgdh,
Pim3, Pip4p2, Pklr, Pkp2, Pla2g12a, Plekhb1, Plk4, Pmm1, Pmvk, Pnkd, Pold1, Pold2, Pole2, Rpa2, Polr3g, Pomgnt1, Pon1, Poteml2, Ppan, Ppfibp2, Ppia, Ppid, Ppil3, Ppm1k, Ppp1r12a,
Pprc1, Prc1, Prim1, Prkag2, Prodh1, Prps1, Prps2, Prss32, Psd3, Psip1, Psma7, Psmb8, Psmb9, Psmg2, Ptbp1, Ptprb, Ptprd, Ptprf, Ptprj, Ptprs, Ptrh1, Pus1, Pxmp4, Pxylp1, Pycard,
R3hdm2, Racgap1, Rangrf, Rarb, Rasa3, Rb1cc1, Rbfa, Rbp7, Rcbtb2, Rcc2, Rcl1, Rdh5, Reep6, Rexo2, Rfc4, RGD1559600, Rgs3, Rhbdf1, Rhebl1, Ripk4, Rnase4, Rnf125, Rpl12, Rpl18, Rpl18a,
Rpl23, Rpl23a, Rpl6, Rplp0, Rprm, Rps5, Rps8, Rrs1, Rt1-ec2, RT1-S3, Rtp4, Rybp, S100g, S1pr1, Sack1d, Sass6, Scarb1, Scly, Scn1b, Sdc1, Sdr42e1, Sec14l2, Sectm1b, Selenow, Sema6a,
Serpina6, Serpina7, Serpinb6a, Sez6, Sfpq, Sgcb, Shcbp1, Sigirr, Ska1, Ska3, Slc10a1, Slc12a4, Slc13a4, Slc16a6, Slc17a1, Slc22a30, Slc25a10, Slc25a13, Slc25a23, Slc30a10, Slc41a2, Slc43a1, Slc5a1, Slc6a13, Slc6a6,
Slc7a7, Slco1a1, Slco1a4, Slco2a1, Slfn5, Smad5, Smarca4, Smc2, Smc4, Smim1, Smim14, Smim26, Smlr1, Smoc1, Smyd2, Snrpa1, Snrpf, Xdh, Spc25, Spdl1, Spink1, Sqle, Srd5a3, Srsf6, St6gal1,
St6galnac4, St8sia3, Stac3, Stard13, Stat1, Stat5a, Steap3, Stip1, Tacc3, Tamm41, Tcp1, Tead2, Tent5a, Tgfbi, Tgm2, Them7, Thop1, Timm8a1, Timp3, Tkt, Tlcd1, Tm7sf2, Tmcc3, Tmed5, Tmem140,
Tmem158, Tmem37, Tmem41a, Tmem50b, Tmem86a, Tmt1b, Tnfrsf12a, Tnfrsf9, Tomm20, Tomm70, Topbp1, Tor3a, Tpr, Traf4, Trak2, TRIM34B, Trim37, Trim5, Trim59, Tsc22d1, Tsku, Tsr1, Ttc13, Ttc36, Tubb5,
Tubg1, Tusc3, Txnrd1, Tyms, Ube2l6, Ube2s, Ugdh, Uhrf1, Umps, Usp18, Utp3, Utp6, Vegfa, Vrk1, Wipi1, Wnt2, Wwc3, Xiap, Xk, Xpnpep2, Xpo1, Xpo4, Xpo6, Xpot, Xrcc6,
Ybx3, Ywhah, Zdhhc2, Zfas1, Zfp189, Zfp367, Zfp36l1, Zfp703, ZMIZ1OS1, Zwilch, Zwint
